Organism: Homo sapiens
Source: CM4AI KOLF21J CRISPRi Gene Perturbation Atlas, Harmonizome

Up-regulated genes (236):
FZD8, C5AR1, RGPD5, NR6A1, VIT, ANKRD61, MMP19, EPSTI1, TAF2, OR52P1, MYBPC1, KCNS1, GNAT2, AAGAB, HIGD1B, RD3, SERPINA10, DERPC, CFHR3, MASTL, PATE2, ZC3H11B, MNS1, KCNH4, GAPDHS,
OR10A4, PCDHGB5, MYEOV, HTR4, SLC4A5, GRIN3B, ADA2, VPREB3, ZNF165, SERPINB7, BTK, C17orf113, P2RY2, NOTCH2NLR, GRM1, PRSS33, MCM2, LST1, TBPL2, TINCR, SLC2A5, DNAJB13, CNTN3, ASB9, ORM2,
AKR1C2, SPRED1, RAET1E, MYO7A, SIL1, OTUD6A, HOMEZ, ZPLD1, CD82, ZFP3, EIF4E1B, USP37, OPN1SW, OR2A1, SCGN, CPB2, SAXO4, LOX, KCNMB1, IRAK1BP1, NAALAD2, CHCT1, MYOT, ALX3, FADS6,
VTCN1, SLC15A5, ADRA2A, PARP10, IKZF2, TMEM132E, OTX1, ALS2CL, MTERF4, FIMP1, ADGRA2, MARCHF3, NALF2, CAPRIN1, DPF3, SETBP1, WDR45, NIM1K, CD86, GREM2, PILRB, STRA8, ASB17, APOBEC3G, UPK3A,
OCM, ADAM12, GATA3, TBX1, CATSPERT, MYL7, WNT7B, CCDC87, POMZP3, TBX15, ZSCAN22, LRRC55, CPT1B, UPP2, MSC, CFAP61, CSPG4, GDPD3, THAP9, SPMIP2, OOSP1, S100G, LMX1A, VWC2L, SCN4A,
MKX, DSG1, RBM46, SERPINI2, CXCR4, GDF6, IFITM10, GMEB2, APOBEC3C, EVI2A, PCDHGA7, C6orf52, CTRL, ARHGEF38, ACKR3, CCNA1, PCDHA3, CLEC4D, CNOT6L, RGL4, FN3KRP, CLEC2D, INTS8, CA9, MEPE,
NFAM1, HTR1A, GRM6, C10orf95, RNF215, GYPA, MOGAT3, GCM2, MUC1, ERVW-1, CNGB1, BHMT, ZAR1L, NPIPB15, TMEM132C, MFAP4, CRB2, PANO1, CASP4, OR9Q1, DNASE2B, CCAR2, TTC28, C7orf78, TXNDC8,
BARX1, NT5C1B, KCNE4, DEFB131B, C11orf42, TMEM81, FPR1, HMGCLL1, SDR16C5, S100Z, CHST7, COP1, SPEGNB, TMIGD2, F2RL2, SRRM1, OLFM4, C19orf38, PPFIBP2, CD247, NKIRAS2, CDSN, CD48, EPOP, TFEC,
ARL11, SYNPO2L, C19orf73, TUBA4B, LY6G6D, GUCY1A1, PRR14, SEPSECS, CCDC6, ANXA8, TMEM176B, ACADL, RHBG, SERPINA11, FMO2, SMIM20, NCAPG2, LCP2, TENM3, TMEM182, LSMEM1, ZNF77, PCDH11X, OR51S1, PTX3,
VGLL2, RPS6KA2, LIN28A, PAX7, WFDC11, DCLK2, DHRS2, ASGR1, FAM107A, SGK3, CRYGN

Silenced gene: PPP1R1B
